Gene list: Micropenin
Species: Homo sapiens
Database: Enrichr library LINCS L1000 Chem Pert Consensus Sigs
Set type: genes differentially expressed after treatment with a drug or compound
Resource: https://maayanlab.cloud/sigcom-lincs/#/Download

Up-regulated or higher (248):
ABCC3, ACTR3B, ADCY1, ADH1B, AGR2, AGTR1, AHR, ALDH3A1, ALDH3B1, APOLD1, AQP3, AREG, ARID4A, ARMCX6, ATG16L1, ATMIN, ATP2A3, ATP6V1A, BEX3, C3, CA12, CA2, CA4, CAMK2N1, CAMSAP2,
CASP2, CAST, CCL19, CCNB1, CCNB2, CD14, CD1E, CD36, CD7, CD83, CDH6, CDKN2C, CEACAM6, CENPE, CES3, CHMP4A, CHP1, CHRNA3, CKAP2, CLCA4, CLDN1, CLU, CNPY3, COL6A3, COPS7A,
CPOX, CRIP1, CRISP3, CSK, CSTA, CXCL12, CYP1A2, DCLK1, DEGS1, DKK1, DNAJB1, DUSP10, DVL3, E2F8, ECT2, EHBP1, EHF, EIF2AK1, ENO2, EPCAM, EPS8, EREG, ESRP1, ETS2, EXT1,
F2RL1, F7, FABP4, FAM13A, FAM171A1, FANCI, FBXO11, FCGBP, FGFR3, FOXE1, FXYD2, GATA2, GCLM, GDF15, GPATCH2, GPX2, GPX3, GRB14, GRN, HCLS1, HERC2, HIGD2A, HNRNPL, HOXC6, HPCAL1,
HSD11B2, HSD17B2, ICAM2, IFI6, IGFBP1, INSM1, IRS1, ISG15, ITFG1, ITGB2, KIF23, KIF4A, KLF4, KRT13, KYNU, LAMP5, LEFTY1, LGALS2, LGALS3BP, LMNB1, LXN, LY6D, LYPD3, MAD2L1, MAGEA3,
MAGEA6, MAGEB2, MAL, MAP7, MARCKS, MARCKSL1, MAZ, MELK, MEST, MLF1, MORC4, MUC5B, NAXD, NCALD, NDRG2, NECAP1, NELL2, NEO1, NETO2, NID2, NIP7, NNMT, NOTCH3, NPEPL1, NR2F1,
NR4A2, NSG2, NUSAP1, NUTF2, NVL, OPHN1, OPN3, ORC6, OXA1L, PAPSS2, PASK, PBK, PCSK1, PDK4, PDP1, PER2, PERP, PHTF2, PI3, PIEZO1, PIP, PIP4K2C, PLA2G12A, PPP3R1, PRC1,
PRKCH, PRKCQ, PSMD2, PSPH, PTDSS1, PTPN3, PYCARD, R3HDM2, RAD51AP1, RBFOX1, RBP1, REEP1, RELN, REPIN1, RRM2, S100A14, S100A7, S100A9, SAMHD1, SCD5, SDC1, SERINC5, SFXN1, SGK1, SHCBP1,
SHOX2, SIDT2, SIK1, SLC16A6, SLC27A2, SLC35A2, SLC3A1, SNAP25, SNAPC1, SNCAIP, SNX13, SPAG1, STATH, STC1, STMN2, SVEP1, SYT1, TBC1D9, TCN1, TDO2, TEAD1, TFF1, TFRC, THBS1, TIMM9,
TM2D3, TMEM176A, TOB1, TPPP, TPPP3, TRIM29, TRPA1, TSC22D2, TSPAN7, TUBGCP3, TYROBP, UBE3C, UCP2, UGT2B17, UPK3B, USP7, VPS28, VSNL1, WDR7, ZDHHC11, ZNF185, ZNF331, ZWINT

Down-regulated or lower (247):
ABCA1, ACOT9, ACSL3, ACTC1, ADA, ADAM9, ADGRL2, AGPAT2, AHNAK2, AIDA, AK4, AKR7A3, ALDH1A3, ALOX15B, ALOX5AP, AMACR, ANK2, ANKRD28, ANXA1, ANXA3, AP3B1, APBB2, ARHGEF6, ARMCX2, ATP2B4,
AZGP1, BAG3, BLNK, BMP2, BPGM, BPHL, BST2, C1QTNF3, CALCA, CAPG, CAVIN3, CBLB, CBR4, CCL18, CCL4, CD151, CD19, CD200, CDC20, CDH19, CELF2, CHCHD7, CHI3L1, CHRDL1, CHST11,
CIDEC, CLIC4, CLIC5, COL9A2, CPA3, CPD, CPM, CREB3L2, CSRP2, CTNNBIP1, CUX1, CX3CL1, CYB5R2, DENND1B, DHRS11, DIXDC1, DNAJB9, DNTT, DOCK4, DRAM1, DSE, DSTN, EFNA1, EIF2AK3, EIF2S2,
EIF5, EIF5B, ELOVL1, EPB41L3, EPHA3, EPN2, EPS8L2, F3, FABP7, FAM110B, FAM3C, FBN1, FBN2, FCGR2A, FCGR3B, FGF1, FGFR1, FKBP11, FOXO1, GAB2, GBP1, GBP2, GH1, GLO1, GLS,
GNAS, GNLY, GOLM1, GPATCH8, GPC4, GPM6B, GRB10, GRK5, GSTP1, GSTT1, GZMA, GZMB, HMOX1, HSD11B1, HSD17B12, HSPA5, HSPA8, ID4, IDO1, IER2, IFI16, IFIT2, IFIT3, IFNGR2, IKZF1,
IL17RB, IL1R1, IL33, IMPA2, INPP5F, IPO7, IRAK1, ISG20, ISOC1, ITGAV, ITPR3, JAK1, KDM3A, KIAA0753, KRT18, LAIR1, LEPROT, LGR4, LMO3, LMO4, LRIG1, LSM7, LTA4H, LTF, LYPD1,
MAP2, MCUR1, MEOX2, MERTK, MGP, MIA, MME, MPP1, MRPS16, MSN, MXRA7, MYL9, NACC2, NEFH, NFIB, NUP98, ORM1, PBX1, PCDH9, PCMTD2, PCNA, PCOLCE2, PDIA6, PELI2, PER3,
PGC, PLN, PMM2, PRKCB, PTGIS, PTN, PTPRE, PTPRZ1, PYGB, QKI, RAB13, RBMS1, RCBTB2, RHOC, ROBO1, RPS6KA2, RUBCNL, SC5D, SCRG1, SEMA3A, SERPINA3, SFRP1, SFTPC, SIRT3, SLC16A1,
SLC26A2, SLC2A5, SNRPB2, SNX7, SOD2, SORBS1, SORD, SORL1, SPARC, SPINK1, SPOCK1, SPON1, SRPX2, ST6GAL1, STK26, STK32B, STON1, SULF1, SUSD5, TCF12, TCF7L2, TCL1A, TFF2, TGM2, THBS4,
TLE1, TLE4, TLR4, TMEM100, TMX4, TPD52, TRIP6, TRPS1, TSG101, TUBB2A, TUBB2B, TXNDC9, UCHL1, UGP2, VAMP5, VPS72, WIPI1, WWTR1, ZCCHC24, ZNF22, ZNF423, ZNF589
